# CPC014 MCF7 6H-stock1s-53863-10.0

Organism: Homo sapiens
Source: Enrichr library LINCS L1000 Chem Pert
Set type: genes differentially expressed after treatment with a drug or compound
Resource: https://clue.io/

Up-regulated or higher (36):
AKAP9, ALDOB, AMT, AMZ2, ANXA2P2, APBB2, AURKA, BRCA2, C11ORF48, CASKIN2, CCL25, CD84, CDHR1, CRBN, DTL, EMILIN1, ERGIC3, ERLIN1, FH, GAP43, HOXD9, HSPH1, KCND3, LOXL1, MBNL2,
MELK, METTL4, MISP, NOC2L, NR2E1, PKP3, PTK2B, RPAP1, SH3BP5, SYNGR3, TMEM258

Down-regulated or lower (31):
- ADAMTS7 (ADAM metallopeptidase with thrombospondin type 1 motif 7)
- AFF1 (ALF transcription elongation factor 1)
- ALPK1 (alpha kinase 1)
- BMP3 (bone morphogenetic protein 3)
- CALU (calumenin)
- CD7 (CD7 molecule)
- CDC14B (cell division cycle 14B)
- COX7C (cytochrome c oxidase subunit 7C)
- FUBP1 (far upstream element binding protein 1)
- GABBR2 (gamma-aminobutyric acid type B receptor subunit 2)
- HBB (hemoglobin subunit beta)
- IGF2R (insulin like growth factor 2 receptor)
- IL22RA1 (interleukin 22 receptor subunit alpha 1)
- INTS9 (integrator complex subunit 9)
- KCNQ2 (potassium voltage-gated channel subfamily Q member 2)
- KIAA0509
- KRT10 (keratin 10)
- L1CAM (L1 cell adhesion molecule)
- MARS1 (methionyl-tRNA synthetase 1)
- MNAT1 (MNAT1 component of CDK activating kinase)
- NRIP3 (nuclear receptor interacting protein 3)
- NRSN2 (neurensin 2)
- NRTN (neurturin)
- NUMA1 (nuclear mitotic apparatus protein 1)
- PGAM1 (phosphoglycerate mutase 1)
- PIN1P1 (peptidylprolyl cis/trans isomerase, NIMA-interacting 1 pseudogene 1)
- SHTN1 (shootin 1)
- SRCAP (Snf2 related CREBBP activator protein)
- TMEM230 (transmembrane protein 230)
- TMEM97 (transmembrane protein 97)
- YRDC (yrdC N6-threonylcarbamoyltransferase domain containing)
